CRCGN008_HEPG2_24H:N18
Homo sapiens, Harmonizome dataset Carcinogenome Chemical Perturbation Carcinogenicity Signatures

fluconazole 0.65 um perturbation at 24 h in HEPG2 (Carcinogenome)

Set type: small molecule perturbation
Association: gene-small molecule perturbation associations by differential expression of gene following small molecule perturbation
Measurement: gene expression by L1000 assay

Increased expression (24):
- UBQLN2 (ubiquilin 2)
- ABCC5 (ATP binding cassette subfamily C member 5)
- P4HTM (prolyl 4-hydroxylase, transmembrane)
- INPP4B (inositol polyphosphate-4-phosphatase type II B)
- NOL3 (nucleolar protein 3)
- SNAP25 (synaptosome associated protein 25)
- CHN1 (chimerin 1)
- HLA-DRA (major histocompatibility complex, class II, DR alpha)
- ADAT1 (adenosine deaminase tRNA specific 1)
- RRAGA (Ras related GTP binding A)
- ANO1 (anoctamin 1)
- CDK19 (cyclin dependent kinase 19)
- TBPL1 (TATA-box binding protein like 1)
- EVL (Enah/Vasp-like)
- HEBP1 (heme binding protein 1)
- DDX10 (DEAD-box helicase 10)
- JADE2 (jade family PHD finger 2)
- GSTO1 (glutathione S-transferase omega 1)
- LY86 (lymphocyte antigen 86)
- GTF2H5 (general transcription factor IIH subunit 5)
- SLC68A1 (solute carrier family 68 member 1)
- GNG10 (G protein subunit gamma 10)
- ARPC3 (actin related protein 2/3 complex subunit 3)
- MCUR1 (mitochondrial calcium uniporter regulator 1)

Decreased expression (19):
LDHD IARS2 CCNB2 HDAC2 OXA1L FBXL12 RNF167 SESN1 ETS1 LGMN OGN HPRT1 DNAJB6 PEG10 MYH9 AZGP1 FBXO3 EOLA1 SPDEF
